# Mozavaptan_SNU-423

Organism: Homo sapiens
Source: Harmonizome dataset Tahoe Therapeutics Tahoe 100M Perturbation Atlas
Set type: drug perturbation
Association: gene-drug perturbation associations by differential expression of gene following drug perturbation
Measurement: gene expression by RNA-seq

Mozavaptan perturbation in SNU-423 cell line (Tahoe Therapeutics)

Increased expression (100):
- SOD2 (superoxide dismutase 2)
- MYH9 (myosin heavy chain 9)
- NAMPT (nicotinamide phosphoribosyltransferase)
- FN1 (fibronectin 1)
- ITGB1 (integrin subunit beta 1)
- FNDC3B (fibronectin type III domain containing 3B)
- NAV2 (neuron navigator 2)
- HSP90AB1 (heat shock protein 90 alpha family class B member 1)
- DCBLD2 (discoidin, CUB and LCCL domain containing 2)
- ELL2 (elongation factor for RNA polymerase II 2)
- STAT1 (signal transducer and activator of transcription 1)
- USP9X (ubiquitin specific peptidase 9 X-linked)
- HIF1A (hypoxia inducible factor 1 subunit alpha)
- HNRNPA2B1 (heterogeneous nuclear ribonucleoprotein A2/B1)
- CENPF (centromere protein F)
- SPTBN1 (spectrin beta, non-erythrocytic 1)
- TOP2A (DNA topoisomerase II alpha)
- COL6A3 (collagen type VI alpha 3 chain)
- PHLDB2 (pleckstrin homology like domain family B member 2)
- DST (dystonin)
- ANLN (anillin, actin binding protein)
- MSN (moesin)
- MKI67 (marker of proliferation Ki-67)
- SPAG9 (sperm associated antigen 9)
- RB1CC1 (RB1 inducible coiled-coil 1)
- NPM1 (nucleophosmin 1)
- IGFN1 (immunoglobulin like and fibronectin type III domain containing 1)
- SERPINE1 (serpin family E member 1)
- CCNL1 (cyclin L1)
- TNIP1 (TNFAIP3 interacting protein 1)
- ENO1 (enolase 1)
- SPARC (secreted protein acidic and cysteine rich)
- ZNF292 (zinc finger protein 292)
- ARRDC3 (arrestin domain containing 3)
- CKAP5 (cytoskeleton associated protein 5)
- APP (amyloid beta precursor protein)
- VMP1 (vacuole membrane protein 1)
- HNRNPA1 (heterogeneous nuclear ribonucleoprotein A1)
- EEF1A1 (eukaryotic translation elongation factor 1 alpha 1)
- HUWE1 (HECT, UBA and WWE domain containing E3 ubiquitin protein ligase 1)
- YWHAZ (tyrosine 3-monooxygenase/tryptophan 5-monooxygenase activation protein zeta)
- ATP13A3 (ATPase 13A3)
- EEF2 (eukaryotic translation elongation factor 2)
- SRRM2 (serine/arginine repetitive matrix 2)
- SERINC1 (serine incorporator 1)
- CD164 (CD164 molecule)
- KLF7 (KLF transcription factor 7)
- SMAD3 (SMAD family member 3)
- RPL4 (ribosomal protein L4)
- AFDN (afadin, adherens junction formation factor)
- DENND5A (DENN domain containing 5A)
- EZR (ezrin)
- DSCAM (DS cell adhesion molecule)
- SBF2 (SET binding factor 2)
- YBX1 (Y-box binding protein 1)
- MX1 (MX dynamin like GTPase 1)
- PTPN1 (protein tyrosine phosphatase non-receptor type 1)
- HIVEP2 (HIVEP zinc finger 2)
- RPS3 (ribosomal protein S3)
- DIAPH3 (diaphanous related formin 3)
- TPM3 (tropomyosin 3)
- KIF4A (kinesin family member 4A)
- PTPRJ (protein tyrosine phosphatase receptor type J)
- SCD (stearoyl-CoA desaturase)
- CALR (calreticulin)
- RPL41 (ribosomal protein L41)
- ARL6IP1 (ARL6 interacting reticulophagy regulator 1)
- HOMER2 (homer scaffold protein 2)
- TENT5A (terminal nucleotidyltransferase 5A)
- FHIP1A (FHF complex subunit HOOK interacting protein 1A)
- MXI1 (MAX interactor 1, dimerization protein)
- DDX3X (DEAD-box helicase 3 X-linked)
- MYOF (myoferlin)
- TSC22D2 (TSC22 domain family member 2)
- TMSB4X (thymosin beta 4 X-linked)
- NCKAP1 (NCK associated protein 1)
- CSDE1 (cold shock domain containing E1)
- PKM (pyruvate kinase M1/2)
- PABPC1 (poly(A) binding protein cytoplasmic 1)
- GNAI3 (G protein subunit alpha i3)
- TXNRD1 (thioredoxin reductase 1)
- AHR (aryl hydrocarbon receptor)
- MACF1 (microtubule actin crosslinking factor 1)
- MED14 (mediator complex subunit 14)
- NGLY1 (N-glycanase 1)
- PRKDC (protein kinase, DNA-activated, catalytic subunit)
- RTN4 (reticulon 4)
- BTAF1 (B-TFIID TATA-box binding protein associated factor 1)
- CTNNB1 (catenin beta 1)
- RASA2 (RAS p21 protein activator 2)
- UBA6 (ubiquitin like modifier activating enzyme 6)
- CAPRIN1 (cell cycle associated protein 1)
- NOTCH2 (notch receptor 2)
- ZNF451 (zinc finger protein 451)
- IGF2R (insulin like growth factor 2 receptor)
- BCLAF1 (BCL2 associated transcription factor 1)
- THBS1 (thrombospondin 1)
- PCBP2 (poly(rC) binding protein 2)
- KLF6 (KLF transcription factor 6)
- CD59 (CD59 molecule (CD59 blood group))

Decreased expression (100):
VIM, GAPDH, IGFBP3, HLA-B, NDRG1, IER3, IQCJ-SCHIP1, MARCKS, GLIS3, TPT1, FTL, KCNMA1, HSP90B1, AGAP1, TMSB10, HMGA2, AKAP12, CDH13, MAGI2, ZMYND8, HSPA5, TANC2, P4HB, BTG1, PLIN2,
HLA-A, RAB7A, RPS24, RPL36A, RPS23, CTSD, GRIN2A, AFF3, FRMPD4, INTS6, EGR1, GNB1, SDK1, PAPPA, ZCCHC7, TMEM132D, PNRC1, FRMD4A, DIAPH2, ARFGAP3, RAI14, COL1A1, NAV1, ATRX, MT2A,
TIMP2, ARL4C, HILPDA, LOX, RPLP2, RPS10, COL5A1, IMMP2L, ZSWIM6, CITED2, ENO2, UBC, HLA-E, GPC6, GNAS, TGFBI, ACTG1, RPL7A, FBXL7, RPLP1, RPS6, SFRP1, NRN1, HMGA1, PTMA,
EFNA5, COL6A1, ZFP36L1, PITPNC1, RPS8, PFKFB4, BNC2, VDAC1, HSPA9, NHS, LRRFIP1, SAMD3, RPS25, IARS1, PHLDA1, ADAM12, RPS15, SOX5, RPL31, HERC4, IGF1R, LOC112694756, SLC38A1, RPL28, RPS21
